# CCZ1

Organism: Homo sapiens
Source: CM4AI KOLF21J CRISPRi Gene Perturbation Atlas, Harmonizome

Up-regulated genes (190):
JPH1, GTF2A1L, PDK4, METAP1D, TRIM55, MARK1, SOD1, COXFA4L2, FOXL1, GBP3, SLC7A9, TLX2, TMEM191B, CEP295NL, AMMECR1, GJA4, GATA6, GOLGA8K, CEACAM6, COL5A2, MUCL1, PCDHGC4, SLC10A5, FUT8, PCDHB12,
XPNPEP2, HPR, TGM1, RASA4, PTGER3, TEX13D, MLN, TMED8, ZC3H12D, VTCN1, CHMP3, CYP1A1, MINAR2, CCDC9B, LAPTM5, BOC, PAX8, HHATL, PCDHB4, R3HDML, PRKCB, NPR3, PTPN12, MMP20, ARHGEF38,
SLC38A11, PCDHGA4, MYL10, CFAP97D2, CHRFAM7A, ZNF556, TACR2, CHRM4, HPGDS, GREM1, PGAM4, TLE7, SKOR2, FEZF2, ST6GALNAC1, MIP, RIPK2, EIF3A, GLT6D1, HP, KLK4, SIX3, ERICH4, COCH, RGS6,
LAMB4, SCGN, CETP, CDC42SE1, RNF113B, PLGLB2, PSMA8, CGB7, IL23R, FAM228A, SMPX, TRPV5, RAB41, ATP6V0B, CDH17, SCN2B, CEBPE, CKAP2, TSGA13, SERPINB1, CREB3L3, YPEL3, CACNG1, STING1, EZHIP,
ZNF112, KRT222, MAP1LC3C, SCRT1, KCNRG, SCG2, SERTM2, DNAH12, FUOM, MRPL46, TEX13A, GSTM5, TRPC4AP, PCDHB9, NPAP1, NAPB, GOLGA6B, ACE2, TEX36, ITGAL, ARL1, DNAAF8, MMP13, GPD1, UMOD,
VHLL, RSPH6A, TBX22, SPATA46, OR52H1, CD180, HMGCLL1, NFATC2, FBXO40, PIWIL3, TOMM20L, NLGN3, SPATA31F1, CASP4, CYS1, RNF11, PCDHAC2, NAT2, SPACA5, NXPE2, SMIM43, MRPS6, SLCO1B1, NAT14, RXRG,
GGT6, DNASE2B, PCDHGA3, DLX3, ROBO4, PSORS1C1, MYOM3, OSTN, TMOD4, LGR5, SEPTIN12, LRRC61, TADA3, CRB1, GTSF1, HK3, LILRA6, PTPN7, RAVER1, PSME1, PLA2G12B, STK17A, FAM180A, RAB6C, SPDEF,
C2CD4A, SPHKAP, GPN2, CD93, CHRD, SLC35G6, GFI1, CD3E, PLA2G4E, TBC1D28, TRADD, PPP1R27, PTPN23, TEDDM1, KIF13B
